Gene list: GSK-LSD1
Species: Homo sapiens
Database: Harmonizome dataset DeepCoverMOA Drug Mechanisms of Action
Link: https://pubchem.ncbi.nlm.nih.gov/compound/71522234
Set type: drug perturbation
Association: gene-small molecule associations by differential expression of gene following small molecule perturbation
Measurement: protein expression by mass spectrometry

High expression (100):
SCAPER VIM GLDC IQGAP2 CD63 CLN3 WDR20 ANKRD24 NFATC2 CLDN3 MISP3 MKRN3 IFITM3 DUOX1 TTLL4 PLEKHG3 JPT1 SYDE1 PPP1R14C MIDN CAMTA2 SCNN1A C5orf34 GAS2L1 ANKRD22
SLC27A2 PDZD11 FOXP1 ATP7A F2RL1 MAPK14 CDK14 APOB ZNF226 GNE ARFGEF3 DXO CTNND2 FGF2 COBL USP46 SIAE TM7SF2 SAMD12 C7 TM7SF3 RXRG TFCP2L1 CENPI NCOA1
UBE2E2 CPEB2 PLAAT3 EPHA4 LIMCH1 NDRG2 DUSP6 EEIG2 SOX4 HID1 RNF166 SLC1A3 CPNE5 SIRT2 TNFRSF21 TLL2 CADPS CCDC57 BMP4 RAB3IP DTX3L GPR108 PPP2R3C LSM10 MSMO1
DPYSL2 TRIB1 KLHL8 CCDC77 TENT4A HAS3 HFE PLPP2 ANKRD13D RGS3 TPGS2 INVS TM2D3 PKD2 NBR1 SUCO NPHP3 HDDC3 DOP1B SNTB1 SON PPIE POLR1D IKBIP PDIK1L

Low expression (100):
NAAA, ZFP37, ZNF518B, COA5, ZFP36, ZBED6, SFI1, GRHL2, ELAPOR2, FRMD6, TMEM51, ZNF503, METTL6, TMEM184A, ALG12, TMCC1, FKTN, PTPRD, PLA2G6, PTPN21, PPT1, ZBTB43, PIP, PXN, PBX3,
FBXL15, TACSTD2, CDKN1A, SLC19A2, KDF1, BLOC1S3, EIF5A2, MARCHF6, DAP, FOSL2, PHAF1, RFXANK, RASSF3, CLASP1, CTHRC1, MEX3C, SERPINE1, KDM5B, LRATD2, KCTD2, HECA, ZSCAN29, ITGA7, TATDN2, DENND4A,
ZNF57, CDIN1, CTSV, FBRSL1, METTL9, S100A14, CDC42SE2, ABCC5, AGPAT2, SLC9A1, MCRIP1, NR1D2, ELAC1, ANO8, TGFB1I1, MISO1, CSTF2, COPRS, TIMM10, IRF6, BBS2, SESN2, CPVL, PAQR7, NHEJ1,
MORC4, STK17B, MTA1, F3, PSAP, ZYX, CRYBG1, EDEM3, PEX6, ARHGEF3, PRDM10, JARID2, ZNF516, MIER3, FZR1, TTC17, SRGAP3, TRIM15, WDR77, METTL25, GMIP, DPY30, HAPLN3, EML1, ABCC3
